Organism: Homo sapiens
Source: Harmonizome dataset NIBR DRUG-seq U2OS MoA Box Gene Expression Profiles
Set type: drug perturbation
Association: gene-drug perturbation associations by differential expression of gene following drug perturbation
Measurement: gene expression by RNA-seq

Increased expression (28):
MYL2, IL18, MVP, RPL35, C19orf33, RPL28, TNNI3, GUK1, HDAC5, ATP6V0B, C1orf198, RRP9, VPS28, PHPT1, BLOC1S1, RPL18A, RPL18, COX8A, PIH1D1, HLF, FAU, IFITM2, LSM7, TMEM160, RPS15,
C12orf57, RHOC, RPLP1

Decreased expression (14):
NAF1, UHRF1, NRIP3, COTL1, TPM1, RNPS1, KIF15, EEF2KMT, OS9, LAMC3, SET, GALT, SLC35A1, NDN

Gene list: AD-29-IG16_1uM
Dose=1uM, Dibenzalacetone, N-Myristoyltransferase 1 (NMT1) Inhibitors targeting NMT1 (Novartis, 640180)
Link: https://pubchem.ncbi.nlm.nih.gov/compound/640180
